BE-68-PM13_10uM
Homo sapiens, Harmonizome dataset NIBR DRUG-seq U2OS MoA Box Gene Expression Profiles

Dose=10uM, (2R)-3-cyclopentyl-N-(5-methoxy[1,3]thiazolo[5,4-b]pyridin-2-yl)-2-{4-[(4-methylpiperazin-1-yl)sulfonyl]phenyl}propanamide, Glucokinase Activators targeting GCK (Novartis, 44224002)

Link: https://pubchem.ncbi.nlm.nih.gov/compound/44224002
Set type: drug perturbation
Association: gene-drug perturbation associations by differential expression of gene following drug perturbation
Measurement: gene expression by RNA-seq

Increased expression (207):
DHRS2, GSN, MT1E, CYP4F2, RPS17, NPC2, TMSB10, ATP6V0B, RPS16, MT1X, HDAC5, RPL18, CKB, RPL27A, RPS10, TUBA1A, AVPI1, MT2A, TIMP1, UBB, BEX2, RPL28, RPL23, C12orf57, TTC9B,
RPS23, RPS11, RPS12, CLU, CITED2, RPL35, IL18, RPS19, PIKFYVE, RPS15, SFTPA2, JUND, NPY1R, RPL26, APOBEC3B, RPS3, HMOX1, RPL31, RPL27, BEST1, HLA-A, RPL15, RPL34, FHOD1, RGS9BP,
RPL36, RPS29, UBA52, SLC30A3, RPS21, RPS28, RPLP1, TMEM205, S100A6, RPS24, SMIM29, POLR2L, RPS5, RPS27A, ASMTL, RPL19, NBDY, DLL1, RPL37, KCNQ2, ID3, UPP1, PLPP2, PLCD1, METRN,
C19orf81, RPLP2, RABAC1, KREMEN2, FAU, HSPA1A, RPS4X, MDK, UBE2L6, HLA-DMB, LARP6, HLA-E, CD63, RPL10A, CTSB, PIM3, CARD19, TNFSF9, PFDN5, LAMTOR4, IFITM3, RPS13, UQCRQ, CD9, BCAS4,
CAMKV, RPL18A, RPL13A, RPS18, THEM6, UBC, TSTD1, AP3B2, FGFR1, CARHSP1, RPL9, HSPB1, IFI27L2, HLA-B, MAP1LC3B, GDF11, DBI, RPS27, SYP, ASAH1, MAX, C1QL2, JUP, UXT, BLVRB,
RNASEK, RPS7, PCDH1, TMEM100, TMEM256, LY6E, CRLF1, RPS26, PRKCG, METAP2, AAMDC, RPL36AL, MAFF, CLTA, EGFL7, PSMB9, COX7C, SQSTM1, FXYD1, ERBB3, DNAI1, ZNF90, ALDH3A2, OBSL1, MAL2,
COX14, IGBP1, FTL, MRPL13, PLAUR, ATF4, ID1, ELOB, HES6, PLEKHF1, CST3, FAM50A, SYNGR2, SRGN, TM4SF1, CHST8, ACSS2, RPL7, RSL24D1, EFNA3, B3GAT3, STOM, MAGED2, HLA-C, FTH1,
TMEM258, PTGS1, KHK, UQCR11, SLC26A6, PRDX5, PPIA, PPM1J, TMEM41B, SVIP, MAPT, DDIT3, SLC2A3, COX6C, COL26A1, RFPL4A, HAPLN3, RPS3A, STX11, HLA-DMA, IMPA2, MYL12A, PPY, ABCG2, SERPINB6,
SARAF, GDF15, CALY, HTR3A, SLC48A1, FIBCD1, ETV5

Decreased expression (315):
SRMS, TAGLN, TXNRD2, NDUFAF8, NF2, HRNR, AP1M2, GPC1, MCRS1, KRT75, HDGF, MRPS18B, IFRD2, PLK2, EDN2, NOL12, DDX56, KRT81, BMP4, VPS51, MRPL12, PCLO, MYEOV, DNAJC5, TUBB,
DTYMK, TRIP6, EIF3B, SMARCB1, SPAG7, DDX54, TIMM13, TARBP2, ZYX, PHF19, PDLIM2, FJX1, IPO4, DOLPP1, FHL2, EI24, ZNF511, ACTN4, CCDC102A, TAGLN2, PRPF19, TGFB1I1, MSANTD3, YDJC, C11orf68,
TSSC4, ENTR1, RNASEH1, CCNI, DNLZ, IRAK1, PLEKHJ1, INHBA, YBX1, RAD23A, C8orf82, PDLIM1, PES1, TRAF3, TNIP2, KPNB1, WNT5B, MRPS7, PMF1-BGLAP, AXL, ZXDB, C1orf216, ADI1, VPS33A, TNNT2,
HIGD2A, PSMD8, MICALL1, PMEPA1, SZRD1, MRTO4, FUS, MPDU1, MLST8, ARFGAP2, SLC5A6, TAX1BP3, PPP1R14B, HSF1, MRPS2, DPH2, AMIGO2, UBTF, ADRM1, TYMS, MAB21L4, UNC13D, CXCL14, CMTM3, NCAPH2,
PABPC4, CSK, RPS19BP1, ELOA, GAR1, RCC1L, NPLOC4, EIF3C, SEPHS1, POLR2E, CENPM, BOP1, GPATCH4, LSMEM2, GTF3C5, URM1, TFDP1, ATAD3B, NOB1, CUL7, CHRAC1, CUL4A, RBM3, SUV39H1, MYBL2,
TMED1, SNX17, SCAF1, GLYCTK, ACOD1, METTL26, PEF1, HYAL2, PYM1, CSDE1, FOXF2, HNRNPUL2, GTF3C6, CAPN15, YBX3, SERPINH1, KRT80, MEPCE, DDX51, REXO2, USP22, ELAVL1, RABEP2, HDLBP, SYDE1,
HDDC2, SARS2, NHP2, SHISA9, ARMC6, ZFAND2B, STRN4, CTU2, SPG21, MTHFD1L, C6orf15, LRRN1, TOMM40, LIMK2, PEX11B, SLC2A1, EBNA1BP2, QSOX2, PRPF8, DBNL, FYCO1, TSR3, STK25, TACR1, SUMO2,
TXN2, MARCKSL1, HNRNPAB, JPT2, ARF1, PEA15, TIMM50, ILF3, PHETA2, GLS2, CCDC137, FLII, ANKRD2, RAB43, ELAC2, RPRD2, KRT18, STOML2, TUBB6, PCSK7, KAT5, PLXNB2, RAB1B, MCM5, EHD1,
TSR2, MRPS34, NDST1, EMP3, KRTAP2-3, POLDIP2, MED16, LOC112694756, SLC35A4, SEC61A1, UBA1, SCRIB, PLOD3, ETV6, COMMD9, MICAL2, TRMU, SURF6, MRPL58, EXOSC5, COTL1, UBE2C, SMG9, CTDNEP1, ING5,
ZNF444, TRPM2, L3MBTL2, EIF5AL1, MCM3, UBE2L3, TMED9, MRPL41, DPP9, BAX, NELFCD, TIMM44, NT5C, EIF3I, C1orf53, TMEM222, PPAN-P2RY11, CCDC9B, KLHL12, MAPKAP1, RAP1GAP2, CDC42EP1, SSU72, ARPC1A, PSMC3,
C8orf33, RRP1B, HDAC7, ERAL1, BCAT2, MAZ, HOXA11, NEK6, XPO7, RBM39, MISP, PRDM11, GUK1, EGLN2, DDX42, RNF187, BCL7C, EIF4G2, PMPCA, ECSIT, MRPL4, THAP3, AEN, RTF2, COPS7A,
PRKRIP1, CENPH, NOP56, SAP30BP, EIF6, GPX1, OGFOD3, ELF4, MOB3B, TELO2, AATF, NOC2L, UNKL, TARDBP, PRRC2B, PPP1R7, OXLD1, TACO1, ZNF827, PTBP1, SH3GL1, RAB5IF, RNPS1, EFEMP2, MARVELD1,
PSMD3, MRPL14, LRRC37B, TK1, SEC14L3, THOC6, RSL1D1, PDCD5, MTFP1, ARHGDIA, POLDIP3, PFKL, SF3B4, INTS1, SLC25A23
